CPC006 A375 6H-2,4-dideoxy-dc-45-a2-0.63
Homo sapiens, Enrichr library LINCS L1000 Chem Pert

Set type: genes differentially expressed after treatment with a drug or compound
Resource: https://clue.io/

Up-regulated or higher (3):
- APOE (apolipoprotein E)
- CCDC177 (coiled-coil domain containing 177)
- DGCR6L (DiGeorge syndrome critical region gene 6 like)

Down-regulated or lower (5):
- BCKDK (branched chain keto acid dehydrogenase kinase)
- BCL10 (BCL10 immune signaling adaptor)
- C6orf62 (chromosome 6 open reading frame 62)
- IL13RA1 (interleukin 13 receptor subunit alpha 1)
- PUM2 (pumilio RNA binding family member 2)
